CPC016 NEU 24H-malonoben-10.0
Homo sapiens, Enrichr library LINCS L1000 Chem Pert

Set type: genes differentially expressed after treatment with a drug or compound
Resource: https://clue.io/

Up-regulated or higher (61):
ADAMTS8 ADH5 ANAPC5 ANP32A APBA1 APOE ASRGL1 ATP2A3 ATP2B1 BRAP C5 CALM1 CCHCR1 CCL25 CDHR1 CDK10 CHEK1 CLEC1B CTBP2 CTRB2 DICER1 DPYSL4 EPOR ETF1 FAM53B
GDI2 GNG5 GRID2 HTR5A HUS1 IL22RA1 IQGAP1 ITGB4 JPT2 KIF15 KIF18B MNAT1 MVB12B NFIB NFX1 PDE4DIP PIGF PLXDC1 POLR1HASP RASA1 RBM15B RRAGA RRP8 SLC14A2 SLC29A1
SMC1A SNCA SQLE SRC TM4SF1 ZNF839 ZNF84 ZNF93 ZNRF4 ZP2 ZRSR2

Down-regulated or lower (42):
CAPNS1, DENND1A, AP3S2, APOC4, ERBB2, MYL9, CUL5, CD8B, BLK, BAD, FGFR2, SCAND1, CDC42BPA, IDUA, FAM120A, DHX38, ESRRA, CPSF7, ACKR4, CNOT4, API5, CIB2, ALDH4A1, C2orf72, RIPOR1,
ODAD2, DPM3, IARS2, CENPN, BTF3, ASCC3, ELAC2, ATP5MJ, COLEC11, ASGR2, CD320, PRKACA, EIF1, KIFBP, COA1, CTTN, DOCK2
